Gene set: CRCGN014_HEPG2_24H:F12
Species: Homo sapiens
Database: Harmonizome dataset Carcinogenome Chemical Perturbation Carcinogenicity Signatures
Description: (1s,2s)-2-(1-methyl-2-oxohydrazino)-1-phenyl-1-propanol 19.98 um perturbation at 24 h in HEPG2 (Carcinogenome)
Set type: small molecule perturbation
Association: gene-small molecule perturbation associations by differential expression of gene following small molecule perturbation
Measurement: gene expression by L1000 assay

Increased expression (20):
MAP7 HLA-DRA CHN1 BACE2 PIP4K2B AXIN1 BLMH E2F2 SFTPB PACSIN3 CIAO3 MAPKAPK5 DIPK1A RRS1 RPL39L INPP4B ABCC5 ADGRE5 NUSAP1 LYN

Decreased expression (16):
C2CD5 LDHD ZMIZ1 TARBP1 CDKN1B CCNB2 TES CD320 TLR4 ITFG1 MRPS2 ZNF586 PECR CNDP2 DNM1L HERPUD1
